Organism: Homo sapiens
Source: CM4AI KOLF21J CRISPRi Gene Perturbation Atlas, Harmonizome

Up-regulated genes (315):
TMPRSS11A, TCEAL5, EFCAB7, KCNA5, CYP4Z1, CNN3, ARMH1, CD52, FAM153A, JUNB, EFNA1, KCNK10, SLC26A9, MTERF1, NPFFR2, ADAMTS13, MT1A, ITGB3, CCDC50, GAS7, ANAPC2, REXO1, UTP25, PHOX2A, TMC3,
FES, CSAG1, DENND4A, SNAP91, SFRP4, PTPRB, FRZB, MLPH, MICAL1, AGT, TTLL11, MMRN2, MSH4, ZNF804A, CATSPERQ, MYH3, NYAP2, PCMTD1, TP73, PRPH2, EMILIN1, MT1M, TRIM36, PLEK2, DSG1,
VAMP4, ZXDB, OR2AT4, CARD8, EPHA10, CFAP73, FRS3, FAM89B, MXD3, NRBF2, ZNF524, AMACR, TFAM, TUBGCP6, CYP2C18, TFPI2, CHMP4C, TSPAN1, GAL3ST2, KLK13, RBM20, FGR, TEKT5, TFPI, SLC14A1,
BMP4, NOS1, ZNF230, TNFSF9, SLC35D1, GABRR2, EXOC5, GARIN1B, POU3F2, SNX21, C2orf81, LRATD1, PPP1R36, FABP1, MRPS24, TRPV5, KLF10, LDHD, SMIM24, PTPN22, TM6SF1, SEMA6D, ITPKC, PARVG, PCDHGA8,
ZNF470, MARCHF9, MYO1H, RNASE1, LGI4, ZNF630, ERMN, PLA2G10, WDR43, CYP2B6, PGAM2, ZNF233, CYP7B1, SLC35F5, SELENOW, CSGALNACT1, MAP3K6, SMPX, IPCEF1, RIBC2, FOXJ1, GATA4, STEAP4, KLF1, VPREB3,
IFI6, CCDC142, CCDC136, ANKFN1, RTL5, TRMT1, GRSF1, USP6, OSTN, ALOX5, PARP8, GPNMB, CNR1, ZNF488, RECQL4, RTBDN, C11orf98, SH3TC2, ANKHD1, ANGPT1, TMEM200C, KLHL14, PHYHIP, CCDC148, PDXDC1,
MRPL50, ATXN7L2, SYBU, KCNK3, CHPF2, TP53INP2, CHRNB4, CPVL, PQBP1, HLA-DRA, PABPC1L2B, KALRN, CCDC160, APOBEC3F, RBPJL, COMMD9, F2RL2, HYPK, LIX1L, AGBL2, TTLL2, ZNF750, GPX2, ACADS, PRSS33,
LSMEM1, MAP10, EFHD1, UTP4, NFE2, DOK6, RNF4, ASB8, TJP1, HTR6, CHAD, C1orf159, TRAPPC12, PHETA2, FAM124B, CARD16, C19orf67, MKKS, PIP5K1B, MEDAG, MAGIX, FPGT, DEFB131B, HKDC1, TMEM255A,
SMPD2, ABRA, FBRS, PALMD, CATIP, PRSS3, TMEM139, FCN3, SCUBE1, FLT4, KCNH1, PGF, LOC122526780, RGPD5, PANK4, PCDHB4, MELTF, PLCL1, HARS2, ESRP2, VPS37B, GJB3, ZNF468, SBK3, TBX15,
ZNF557, CYBRD1, NT5DC2, QTRT2, ANKRD63, MOB4, KCNAB1, FGD3, CRYBG1, RFX4, IL4R, SLC25A29, NME1, SH2D4B, TTC6, ISM2, CACNG2, TRIM39, SERHL2, LDLRAD2, TULP2, ITK, SULT1A2, DCST2, SCAMP2,
FAM110D, TMEM190, GRAPL, ZNF408, LTA4H, SLC46A3, KCTD11, ZNF311, ATP6V1G2, PKHD1, FGF18, TGM4, GAD1, PCP4L1, ACSL6, GPR87, SYTL4, NPIPA7, NBPF8, SDS, PAGE4, HHAT, GYS2, GPR34, TUBA4B,
ZNF865, RGPD8, TGFBR3L, LHX8, TEN1, C11orf42, MORC4, CSNK2A2IP, IL17D, LMF2, SNAI2, XPNPEP2, FAM222A, ADRA1A, PEX11B, GFRA1, HTRA3, CALR3, C2CD4C, SLCO1C1, TMEM45B, ETF1, SPNS2, CCL28, DCLK2,
H1-8, ERAS, RNASEH2C, SPRYD3, CLDN22, GSTM2, HHEX, C20orf203, PCDHA4, RNF216, PRSS27, CFAP161, ANGPT4, RAB3IL1, ARHGEF28

Silenced gene: RBMX2
